Organism: Homo sapiens
Source: Enrichr library L1000 Kinase and GPCR Perturbations
Set type: genes differentially expressed after knockdown, knockout, mutation or overexpression of the named gene
Resource: https://clue.io/

Up-regulated or higher (299):
HTT, P2RX2, CARD14, CLDN14, MTF2, SLC12A4, IFNA6, SYT12, ALX3, PCDHA10, GPR31, ZPR1P1, ALAS1, OR11A1, PLCB3, SEMA7A, KIF25-AS1, CRYGA, GRID2, KIAA0319, HERC4, H3-4, GRIK4, PLA2G2F, RNF25,
ZKSCAN5, IKBKB, OR10H2, DHX58, DGCR5, PPP4R4, DBF4B, E2F2, CFAP44, MMP20, ADAT1, LOC100130354, BIRC2, NPHS1, ZNF695, THPO, SLC25A14, OR2J2, BRWD1, GUCY2F, FEZ2, PDC, NBR2, AANAT, ZNF391,
GPR75, RXFP3, DHX34, KLHL25, NEUROG3, HRH2, PMS2P4, OSBPL7, CPS1-IT1, RAE1, GPR157, SRPK2, USP27X, DENND6B, NR5A1, XIAP, DNASE1L2, TTLL3, TOP3B, BAIAP2L2, AFF2, ADGRV1, ZBTB33, AGGF1, MAP2K7,
SLC19A4P, GRM8, SYP, IL36RN, CMA1, HTATSF1, MYO7A, RASGRF1, S100A13, CRHR1, ZSCAN9, RECQL5, RFPL1, CNGB1, TEX12, FUT7, GATA3, EFNA2, KSR1, IGLV6-57, ZNF224, OR2B6, MRPS12, IFNW1, TSKS,
PDX1, RBM41, N4BP2L2-IT2, DLX4, TFPT, KEAP1, CHRNB4, H4C7, SARDH, PRPF31, HEXA-AS1, MTNR1A, CPLANE2, ZNF576, PANK4, BAZ2B, NEUROG2, MGAT5, PVT1, NPHP4, PTPN21, HYDIN, LINC03124, OMP, RBBP9,
ERC2, ONECUT1, CCKAR, DYNC1LI2, KIF17, ALOXE3, PPP1R37, PRDM13, RAD51B, H2BC13, PDIA2, VPS53, PLEKHH3, ZNF45, ADAM18, CDK5R1, CABP5, TRIO, CUL3, ADAMTSL2, TP63, SLC2A4, SLC25A42, KBTBD2, DUSP8,
ARAP1, HDAC6, OPRD1, DSCC1, MAML3, CSF2RA, FAM110D, ERCC3, SCRT1, DGCR8, CLEC16A, DOT1L, EDA, MSH4, GUCY1B2, MORC2, TRMT61A, EPHA5, PCDHB8, AVPR1A, CRYBA2, MED14, CCDC57, UMPS, CDKN2D,
IGHA1, ACVR1B, ZNF334, SAA3P, LRRN2, SETDB1, KCNA10, ZNF3, TAS2R13, IGH, NYX, TEDAR, PDZD7, LAMB4, LOC284244, N4BP1, HOXD12, ZCCHC4, MAGEB3, EPHB3, HLA-DRB6, PPP2CB, MYO7B, DST, FOXN1,
TP53AIP1, PLCH2, MTNAP1, ZMIZ2, TACR1, PMCHL1, GJA5, KIAA1549L, ANP32CP, KRTAP1-3, MGAT3, IL36R, CCDC22, SLC7A4, PDHX, RIC8A, BNC1, MAU2, ADCYAP1R1, CDK5RAP1, FAT1, AGAP2, STXBP2, CATSPERB, RFC1,
NEUROG1, IL4R, LOC729164, GIPR, GALK2, MED9, GPR45, VPS50, SRF, ZNF451, GCNT4, KPLCE, IRGQ, AIPL1, IST1, LRRC47, TLX2, SIGLEC8, SRCAP, GOLGA6A, MKRN3, TMEM8B, KLK14, ASCL2, GJA9,
ZNF41, WNT6, MAPK4, SP3P, APEX2, GFM1, GTPBP2, OR7E24, ZKSCAN8, ATG4B, PSMD2, PBRM1, H4C4, LCOR, DIAPH2-AS1, FBXL8, PIGQ, DHRS12, MYCNOS, IL25, DBH, SNRNP70, KRT33B, GUF1, AFDN,
GTPBP10, GARNL3, SLC34A1, HES2, LIM2, ZNF81, BRSK2, INPP5K, COPS7B, RBP3, RGS6, KISS1, PRIM2, HCRTR1, SYMPK, NISCH, ZBED4, WNT1, POU2F3, TBXA2R, SLC6A2, ASB4, ZNF549, CHRNA6

Down-regulated or lower (300):
LOC100130331, SAP30, SCUBE3, ZNF385D, ELAC1, PEX10, APOE, PSME2, MCHR1, ADAM23, TMT1A, SLC26A6, C1QBP, ERCC4, RPS3, RPS23, RPL41, RPS10, TMC7, NR2F6, XRCC6, SNED1, RAB3IL1, LINC00474, RFX3,
MOGAT2, GSTA1, MRTFA, EXOG, RAB40B, VAMP4, FOXD2, CCT8L2, ATG10, RPL27, HACL2, NUP93, AURKC, OR12D3, IL6R, CGGBP1, PSMB6, ODF1, CYLC1, TAS2R14, ST3GAL4, FAM120A, DIAPH1, SPATA31C2, IBTK,
CPT1A, EIF1, CMKLR1, CPNE3, MLX, CACNG5, CIAO1, CHD1L, RUNX2, TUBA8, PCSK7, TCEA2, POU6F1, SPAG7, NCKIPSD, LY6G5C, FAM149B1, LPAL2, ATP5PO, RPL7A, PKD2L2, PON1, CCDC87, ADH7, SLC2A4RG,
PGP, RPS18, EEF1A1, COPE, DDIT4, NF1, PRKN, NBR1, ASB7, COTL1, P3H3, NPY2R, ENTPD5, CYP2A7P1, LRTM1, SEC14L4, ACADS, SGCD, RPS15, CYP2A7, NAGA, BLMH, PIGO, GIT2, ABCB11,
LRRC75B, AATF, SCIN, PELP1, ACRV1, CRYGC, PXN, HGH1, PPFIA2, TNFSF18, LOC100287590, XPA, ARL2, NDUFB6, RPL37A, SNRNP27, CDC20, CYP7B1, RPL17, NUP214, TAAR5, PRKG1, MASP1, SLC6A9, ANXA7,
INKA2, TOP3A, PRDX6, ZNF205-AS1, CTAGE1, ITGB5, ITGAE, ADAM20, RPSA, RPL3, SEPTIN11, HMG20B, HABP4, ASPH, RPS27, RPL32, RPL23A, GFUS, TULP2, FAM114A2, CYLC2, RAB3A, LOC100507164, ZNF280B, PTPN1,
CCHCR1, ANKHD1, GAL3ST4, OPN1SW, GART, ARHGAP24, OGFOD2, CER1, KIAA0509, AGFG2, VPS26C, MLLT10, FOXE3, IER3IP1, AMFR, ETV3, RPS20, RPS19, POU3F4, PDE6A, MC1R, TMCO1, GAMT, SCAND2P, KMT2A,
BTNL2, ZNF197, HFE, CNGB3, ATF7, IL21, CGREF1, MEN1, ART4, HOXA3, MED7, RPL30, SFT2D2, LPAR4, DHX29, ATP2B3, FAM186A, ZNF85, NECTIN1, FAM234B, HTR4, ULK4, ANAPC15, FSHR, DELEC1,
CRTAP, SLC5A4, IRGC, OR7C1, WDR55, TMEM109, RPS4X, COLEC10, EPHA3, PLD2, RPL34, IL17A, ADAM5, HSPB1, AFF1, FBXO41, ZDHHC24, TPT1, LGALS1, PDE3A, CCR4, ACKR2, MOB1A, TBX5, COASY,
NAGLU, EEF1G, GP6, GTPBP1, CPN1, DYRK1A, ARHGAP28, DBNDD1, OR1F1, NME8, RPS13, KCNN1, NR6A1, SCN11A, ACADSB, TSPY1, CD84, UAP1L1, CCDC7, PPIA, IKZF4, RSU1, KDM8, SP4, PHF1,
OPRM1, CFAP74, ART1, RPL9, ZNF79, FBXO7, RPL21, PREX2, CHMP2B, NUBP1, SLC35F6, ZNF221, SLC29A2, TAS2R7, LOC100506571, HS3ST3B1, LOC100128640, GRM6, P3H4, HTR3B, PHAF1, CD28, F2RL3, NDUFA2, KIF13A,
RPS14, ECH1, TCERG1, MAP1A, PPP2R5E, COX10, ZNF207, OR52A1, PRUNE1, DFFB, LDHC, TMEM115, RRAGA, LRRC37BP1, HTR1E, MBD2, PCCB, CDON, RGR, TBC1D29P, TRBV10-2, RPL19, ARMC7, XYLB, BLTP3B

Gene set: ALK knockdown 96h A375
